LJP005 MCF7 24H-AS-601245-10
Homo sapiens, Enrichr library LINCS L1000 Chem Pert

Set type: genes differentially expressed after treatment with a drug or compound
Resource: https://clue.io/

Up-regulated or higher (101):
LEF1, SOCS2, TMEM45A, CXCL2, RFX5, VEGFA, CXCL8, WASF1, TSPAN7, NUPR1, CAV1, FST, PGM1, PLVAP, ARG2, CXADR, IGFBP3, MEF2C, COTL1, PLS3, FABP4, PSPH, FOLR1, SLC6A8, LMO4,
TGFA, H2AZ2, LIMCH1, GPX1, CPE, TPP1, CALM3, HOXA10, NR3C1, LYN, EPAS1, NUAK1, HPSE, HLA-DQA1, EPHX1, TMEM158, F11R, PAM, XIST, TPD52, IGFBP2, BID, CCL20, RGCC, IGFBP7,
TRA2A, NPDC1, SERPINF1, IGHM, TMSB15A, A2M, HLA-C, FZD5, RAMP1, SCPEP1, MT1M, NUCB1, HLA-DQB1, SEL1L3, MDFIC, ADI1, IL7R, GUK1, PODXL, CD9, CNN3, MAOA, DDAH1, CCN2, NTAN1,
LTA4H, CD93, DKK3, CYBRD1, HEG1, FBXO11, RPS6KA2, MT1F, MT1E, NPTX2, CSRP2, CCN1, ALDH6A1, LPL, NT5DC2, CD44, GPX3, ME2, PECAM1, MXRA7, EIF5A, ADD3, ITGA4, FOSB, ADGRF5,
SERPINE2

Down-regulated or lower (76):
- NR2F2 (nuclear receptor subfamily 2 group F member 2)
- PDGFRL (platelet derived growth factor receptor like)
- CDC42EP4 (CDC42 effector protein 4)
- KLK6 (kallikrein related peptidase 6)
- IL1R2 (interleukin 1 receptor type 2)
- SACS (sacsin molecular chaperone)
- HSPH1 (heat shock protein family H (Hsp110) member 1)
- RAB22A (RAB22A, member RAS oncogene family)
- ZNF146 (zinc finger protein 146)
- PRKCD (protein kinase C delta)
- PCM1 (pericentriolar material 1)
- ARMCX3 (armadillo repeat containing X-linked 3)
- MLPH (melanophilin)
- FLRT3 (fibronectin leucine rich transmembrane protein 3)
- TCN1 (transcobalamin 1)
- CA12 (carbonic anhydrase 12)
- CKS2 (CDC28 protein kinase regulatory subunit 2)
- SUV39H1 (SUV39H1 histone lysine methyltransferase)
- GAS1 (growth arrest specific 1)
- TNFRSF10B (TNF receptor superfamily member 10b)
- NET1 (neuroepithelial cell transforming 1)
- DCPH1 (damage control phosphatase 1)
- TM4SF1 (transmembrane 4 L six family member 1)
- POLE2 (DNA polymerase epsilon 2, accessory subunit)
- CEACAM5 (CEA cell adhesion molecule 5)
- TCAF1 (TRPM8 channel associated factor 1)
- FA2H (fatty acid 2-hydroxylase)
- TIMM9 (translocase of inner mitochondrial membrane 9)
- HSPA2 (heat shock protein family A (Hsp70) member 2)
- PFKP (phosphofructokinase, platelet)
- TXNDC9 (thioredoxin domain containing 9)
- COL16A1 (collagen type XVI alpha 1 chain)
- TFF1 (trefoil factor 1)
- ZNF217 (zinc finger protein 217)
- LXN (latexin)
- CCNA2 (cyclin A2)
- TFAP2A (transcription factor AP-2 alpha)
- RAE1 (ribonucleic acid export 1)
- JMJD6 (jumonji domain containing 6, arginine demethylase and lysine hydroxylase)
- IGFBP6 (insulin like growth factor binding protein 6)
- ALDH3B2 (aldehyde dehydrogenase 3 family member B2)
- CDC25A (cell division cycle 25A)
- DNAJB1 (DnaJ heat shock protein family (Hsp40) member B1)
- LPAR1 (lysophosphatidic acid receptor 1)
- ACBD3 (acyl-CoA binding domain containing 3)
- DCN (decorin)
- UBE2C (ubiquitin conjugating enzyme E2 C)
- CXCL12 (C-X-C motif chemokine ligand 12)
- NOTCH2 (notch receptor 2)
- CLU (clusterin)
- NID2 (nidogen 2)
- NOL11 (nucleolar protein 11)
- XBP1 (X-box binding protein 1)
- ALDH1A1 (aldehyde dehydrogenase 1 family member A1)
- MAPK6 (mitogen-activated protein kinase 6)
- DLK1 (delta like non-canonical Notch ligand 1)
- HSPA8 (heat shock protein family A (Hsp70) member 8)
- MRPS30 (mitochondrial ribosomal protein S30)
- TFPI (tissue factor pathway inhibitor)
- KYNU (kynureninase)
- SPDEF (SAM pointed domain containing ETS transcription factor)
- PBK (PDZ binding kinase)
- GATA3 (GATA binding protein 3)
- COL14A1 (collagen type XIV alpha 1 chain)
- APPBP2 (amyloid beta precursor protein binding protein 2)
- NPY1R (neuropeptide Y receptor Y1)
- ARMCX6 (armadillo repeat containing X-linked 6)
- PDZRN3 (PDZ domain containing ring finger 3)
- DEFB1 (defensin beta 1)
- SLC38A2 (solute carrier family 38 member 2)
- CEBPA (CCAAT enhancer binding protein alpha)
- RPP38 (ribonuclease P/MRP subunit p38)
- AGR2 (anterior gradient 2, protein disulphide isomerase family member)
- BAZ1A (bromodomain adjacent to zinc finger domain 1A)
- SCEL (sciellin)
- TLR4 (toll like receptor 4)
